pioglitazone 4829 mouse GSE1458 sample 2587
Mus musculus, Enrichr library Drug Perturbations from GEO

Study: GSE1458
Set type: genes differentially expressed after treatment with a drug or compound
Resource: http://www.ncbi.nlm.nih.gov/geo/

Up-regulated or higher (318):
Abhd5, Acaa1a, Acaa1b, Acaa2, Acadm, Aco2, Acox1, Acsl1, Adam28, Adig, Adipor2, Agpat3, Akr1b8, Akt2, Aldh1a7, Aldoa, Angptl4, Anxa2, Anxa5, Ap2m1, Arf5, Arfgap2, Arl6ip1, Arxes2, Asns,
Atf4, Atp5c1-ps, Atp5f1a, Atp5f1e, Atp5po, Atp6v1e1, Banf1, Bcap31, Bckdhb, Bzw2, Cavin1, Cavin2, Cbr3, Ccnd2, Cdc37, Cebpb, Cenpb, Cfl1, Chchd10, Chchd3, Chd4, Chp1, Cidec, Cmbl, Col4a1,
Col6a2, Col6a3, Comt, Comtd1, Cops6, Copz2, Cox17, Cox5b, Cox6a1, Cox6a2, Cox7b, Cox8b, Cpt2, Crat, Cs, Csad, Scp2, Ctrl, Ctsd, Cyc1, Dbi, Ddb1, Ddit3, Decr1, Dlst,
Dnaaf10, Dnaja3, Dolpp1, Dscaml1, Ech1, Eci1, Eci2, Eif1, Eif4a1, Elob, Eno1b, Ephx2, Epop, Erdr1x, Esrra, Etfb, Fabp4, Fabp5, Fah, Fam162a, Fdft1, Fdps, Fkbp8, Fmc1, G0s2,
Gadd45g, Gapdh, Gars1, Ghitm, Gk, Glrx, Cycs, Gm10221, Gm11353, Gm12693, GM19491, GM19947, Gm6570, Gng5, Gpd1, Gpi1, Grhpr, Grpel1, Gsk3a, Gsto1, Gtf3c1, Gys1, Hadh, Hadhb, Hcfc1r1,
Hint2, Hmgcs1, Hmgn1, Hmox1, Hprt1, Hsd17b12, Hsd17b4, Hsp90b1, Hspa5, Hspa9, Hspd1, Hspe1, Idi1, Inppl1, Isca2, Itpk1, Jund, Kdg4, Kmt5a, Krt36, Ldha, Dld, Lipa, Lipe, Lonp1,
Lpcat3, Lrrc58, Lrrc59, Lsm3, Lss, Mdh2, Mgst3, Micos10, Micos13, Miga2, Mlf2, Mmp11, Mpc2, Mrap, Mrpl12, Mrpl51, Mrps26, Msmo1, Mt1, Mthfd2, Myo1c, Ndufa11, Ndufa2, Ndufa5, Ndufa7,
Ndufab1, Ndufb10, Ndufb11, Ndufb2, Ndufb5, Ndufb6, Ndufb7, Ndufb8, Ndufs2, Ndufs3, Ndufs6, Ndufv1, Ndufv2, Nectin2, Nfe2l1, Nicol1, Noct, Nomo1, Nop53, Ogdh, Ormdl3, Pck1, Pcx, Pdc, Pdha1,
Pdhb, Pdk4, Pex14, Pex5, Pfkl, Pgam1, Pgk1, Pgm2, Phlda3, Pim3, Pkm, Plekha7, Plin2, Pmm1, Pnpla2, Pnrc1, Pofut2, Ppa1, Ppdpf, Ppp1r14b, Ppp2r5a, Prdx3, Psat1, Psmb2, Psmb3,
Psmb6, Psmb7, Psmd3, Psmd5, Psmd7, Psme2, Ptges2, Ptpa, Pus1, Qdpr, Rab5if, Rack1, Ran, Ranbp1, Rbck1, Reep6, Retsat, Rnf4, Rpia, Rpl13, Rpl19, Rpl36, Rpl37, Rpl41, Rpl6,
Rpl7a, Rps13, Rps2, Rps28, Rpsa-ps10, Rxrb, S100a11, Samm50, Sapcd1, Scarb1, Scx, Sdc4, Sdhaf1, Sdhd, Sf3a2, Sfxn1, Sgta, Slc25a1, Slc25a19, Slc25a20, Slc25a39, Slc2a1, Smim20, Snrp1c-ps2, Snrpb,
Sod1, Sorbs1, Sprr2j-ps, Sqle, Sqstm1, Ss18l2, Stk40, Stxbp2, Suclg1, Tagln2, Taldo1, Timm13, Timm17a, Timm23, Tle5, Tmem147, Tmem259, Tmx2, Tomm40, Tomm7, Tpi1, Tradd, Traf4, Tsku, Tuba1b,
Txn2, U2af2, Ubap1, Ubb, Ubd, Ube2m, Uqcr10, Uqcr11, Uqcrb, Uqcrc1, Uqcrc2, Uqcrh, Uqcrq, Wbp11, Wdr1, Ywhab, Zfp94, Zkscan3

Down-regulated or lower (282):
Atl2, Tmed4, Rpl5, Elovl5, Snx3, Col1a1, Bgn, Shisa5, Rpl18, Apoc1, Fgfr1, Retn, Lpl, Eif4a2, Ndufv3, Rpl34, Rps3a1, Mknk2, Ergic3, Rnf10, Rabac1, Ly6e, Rps10, Hp, Ctsl,
Ctsb, Rgs2, Ppia, Dcn, Mpp1, Raf1, Hsd11b1, Ces1d, Agt, Rps26, Gnb2, Plin4, Pisd, Gas1, Ctdsp2, Psma7, Nucb1, Kdelr1, Psma3, Rnf181, Dstn, S100a6, Dag1, Cyp2f2, Srp14,
Nrp1, Fth1, Sparcl1, Adipoq, Npc2, Itih4, Ly6c1, Mbtps1, Tnip1, Sgce, Gstp1, Lgals9, Nfix, Ugt1a10, Rpl7, Ly6a, Tnk2, Bsg, Ypel3, Gstz1, Vmp1, Clmb, Trim28, Psmc6, Gpx4,
Rplp0, Rarres2, Orm1, Cox7c, Ifi27, Dmtn, Ctbp1, Atp6v0d1, Mdm2, Cp, Angptl2, Xdh, Bckdha, Oxct1, Anapc11, Mxd4, Glmp, Myh9, Rps11, Alad, Trappc2l, Tpp1, Pnp, Psma2, Akr1a1,
Txn1, Eef1a1, Pabpc1, Retreg2, Gm2a, B2m, Cdsn, Lrpap1, Ahnak, Mid1ip1, Rpl23a, Sphk2, Tpt1, Itm2b, Ptov1, Ybx1, Cst3, Cox7a2, Rps5, Rps16-ps2, Fbln2, Fbxw2, Sec61b, Thrsp, Carm1,
Cdo1, Pcdhga10, Lgals1, Fasn, Psma4, Ftl1-ps2, Gpd2, Pcbp2, Rps7, Ifitm3, Gcdh, Cyp2e1, Phka2, H2af-ps2, Npm1, Orm3, Jak1, Cfd, Tyms-ps, Map1lc3b, Macf1, Hibadh, Atp6v0c, Gnas, Dynll2,
Gsn, Cd14, Rac1, Fxyd1, Mccc1, Snrpg, Impdh1, Rpl27a-ps4, Cox6c, Nupr1, H3c14, Mapk6, Nckap1, Rps23, Srebf1, Add1, Col1a2, Myl12b, Lamp1, Rpl3, Gstm1, Unc50, Enpp2, Degs1, Gnpat, Grina,
Nrip1, Anxa6, Selenbp1, Scd1, Clic4, Itm2c, Bri3, Cd47, Pdcd4, Bmi1, Ube2l3, Cd151, Jarid2, Cd63, Atp6v1a, Rpl10, Akr7a5, Gm15772, Rps18-ps6, Tmem43, Stx2, Rpl21, Tspo, Fzd4, Gorasp2, Sirt2,
Nop10, Rps6, Apcdd1, Msrb1, Gnai2, C3, Ldb1, Capns1, Igf1, Fbxo45, Aoc3, Rsrp1, Ubl5, Pparg, Ahcyl1, Calm2, Fn1, Hk1, C4a, Ank, Dap, Rhou, Gnai3, Polr2f, Gpam,
Mrfap1, Nfkbia, Pcyox1, Cebpa, Psmd1, Alas1, Socs2, Abhd16a, Cyb5a, Cav1, Actb, Ubc, Mat2a, Plp2, Tspan4, Cbfb, Col6a1, Mrps21, Ralgds, Echs1, Cebpd, Anxa8, Aldh2, Nudt4, Sumo3,
Dlk1, H3f3b, Pts, Hsd3b7, Trib3, Col5a2, Cbx4, Trafd1, Sparc, Scd2, Hsp90ab1, Ddx6, Wfdc21, Rps15a, Ctsa, Rps24, Prnp, Atg12, Tmem205, Tapbp, Nampt, Rps3, Xpo6, Nipsnap2, Atp1b3,
Hdac5, Wbp1, Pttg1ip, S100a4, Klf9
